Organism: Homo sapiens
Source: CM4AI KOLF21J CRISPRi Gene Perturbation Atlas, Harmonizome

Up-regulated genes (224):
ABTB3, ACLY, ACOT9, ACR, ADRA1B, AIFM3, ALG11, ALLC, ANKRD62, ANKS4B, ANXA8, AQP2, ASCL5, BIN2, BRPF1, BTNL8, C1QTNF9B, C3orf22, CACNA1G, CACNG2, CACNG7, CALHM6, CAMK2B, CAPRIN1, CARNS1,
CCDC198, CCDC42, CCDC83, CCNY, CD8B, CDKN3, CDPF1, CEBPG, CENPM, CFAP97D2, CGB2, CHCT1, CHERP, CHRNA1, CHST5, CLBA1, CLIC3, CNTF, CPLX1, CPLX4, CPVL, CRTAM, CST1, CTAGE1, CX3CL1,
CYB5R4, CYP3A4, DAPP1, DBH, DDX3X, DKK1, DLK1, DNAJC5B, DPRX, DRD3, EDA, EDN3, EGFL8, ELANE, ENDOU, ENTHD1, EVI2A, F2RL2, FAM229A, FAM90A12, FGB, FGF10, FMOD, FNDC11, FSHR,
FZD1, GABRR2, GALR3, GBP6, GJB1, GMFG, GNG13, GOLGA8M, GP2, GPAT2, GPR22, GPR68, GRAP, GRM2, GUCY2F, GUK1, HLA-DPA1, HRCT1, HSD17B1, HSPA6, HSPB6, IFITM10, IGFBP3, IGFBP7, IRF4,
IZUMO4, JUNB, KAZALD1, KIAA2012, KLF2, KRT15, KRT17, KRTAP12-1, LCP2, LEMD3, LIMS2, LOC114841035, LPO, LRRC15, LRRC45, LRRC59, LST1, LY6G6D, MAGIX, MALT1, MAN1A1, MEPE, MOGAT1, MORC1, MRC1,
MSH6, MSLN, MYL10, NACC1, NDRG1, NOLC1, NOXO1, NR1H4, NT5DC4, OGFR, OGN, OLAH, OR5H2, OXSM, PAEP, PAX7, PCDHGB3, PDCD1, PENK, PHC3, PLA2G2C, PLCH1, PMM2, PNN, POLI,
POMC, POSTN, POU1F1, POU3F4, PPP1R27, PRAP1, PRDM13, PRR35, REELD1, RGPD4, RNF170, ROBO1, RPUSD4, RTL9, RTN4, RTP1, S100P, SCG2, SEMA3G, SERPINB6, SETD2, SFTA2, SLC11A1, SLC19A2, SLC30A7,
SLC32A1, SLC34A1, SLC45A2, SLC49A3, SMC3, SMIM28, SMIM43, SNCA, SOWAHA, SP7, SPMIP10, SPNS2, SPOCK1, SYCP2, SYT8, TACSTD2, TAF7L, TAT, TBC1D21, TBC1D26, TBX21, TCEAL8, TDRD10, TDRKH, TEX101,
TFEC, THEM5, THSD1, THSD8, TMEM18, TMPRSS11F, TMPRSS12, TNFRSF17, TRAPPC2, TRIM55, TRMT1, TUBA4B, VN1R2, WDR20, WNT8B, WTAP, ZBTB20, ZC3H11B, ZIC4, ZMAT3, ZNF514, ZNF705A, ZNF705B, ZNF879

Silenced gene: RABAC1
